Lucanthone_LS 180
Homo sapiens, Harmonizome dataset Tahoe Therapeutics Tahoe 100M Perturbation Atlas

Lucanthone perturbation in LS 180 cell line (Tahoe Therapeutics)

Set type: drug perturbation
Association: gene-drug perturbation associations by differential expression of gene following drug perturbation
Measurement: gene expression by RNA-seq

Increased expression (100):
LMO7, VEGFA, CEMIP, TMSB4X, MGAT5, MPRIP, LPP, TIPARP, FAT1, KRT8, CCNL1, PRAG1, ZFAND3, MYH9, CTBP2, SLC35F3, PRELID2, DHX15, PLEC, SHB, ANXA11, OSBPL10, EIF4B, MYO5B, LAMB3,
PRSS3, NALF1, SAMD4A, TANC1, ANKRD11, PTK2, SLC5A3, MYOF, HNRNPA3, FLNB, MICAL2, CDC42BPA, CYP3A5, NUMA1, PCDHB16, HSPA8, DYRK1A, DHX9, NAB1, EWSR1, GRIN2B, MYO18A, PTPRK, APBB2, SND1,
EHBP1, EIF3A, MINK1, ARHGAP29, ZFC3H1, PPP1R15A, GAK, SNX13, NCKAP1, AGAP1, CD55, TRIO, KCNK1, SLC7A11, STT3B, NR4A1, AXIN2, AUH, ONECUT3, EXT1, SHROOM3, DNAJB6, LHFPL2, NCOR2, OGT,
OSBPL3, MSI2, NKD1, GSK3B, LAMA4, SMAD3, TBC1D8, PPP6R3, NIBAN2, DCBLD2, NR6A1, AFDN, HIVEP2, PSME4, ANKRD10, STK24, KMT2C, DSCAM, CDYL, TBC1D22A, FGD4, ATG16L1, PPP2R2A, SMAD2, ABHD17C

Decreased expression (100):
GAPDH, PTMA, HSP90B1, TMSB10, HSPA5, RPS6, PABPC1, TPT1, FTL, TXNIP, RPS8, ENO1, RPLP1, HSP90AB1, HSP90AA1, RPS19, NDRG1, LDHA, ATP1B1, MUC6, HSPD1, RPL12, RPS27A, SLC12A2, RPL23,
P4HA1, PKM, RPL35A, RPLP2, RPS12, PDIA3, RPL9, RPL34, RPS3, RPLP0, CALR, RPL19, UBC, EIF1, S100A6, RPL11, RPL26, RPL36, PGK1, AREG, MT2A, RPL8, RPL31, RPL37A, LOC112694756,
RPS13, RPS25, ACTG1, RPL5, RPS23, ANXA2, EEF2, RPL32, HMGA1, S100A9, P4HB, PERP, S100A10, S100P, PHLDA1, GPRC5A, RPS29, CANX, EPCAM, RPS14, RPL7A, AGR2, RPS24, SERPINB1, PDIA4,
RPL7, RPL18, CALM1, GOLGA4, RPS27, RPS11, RPL27A, ARL6IP1, ITGA6, KIF5B, RPS16, RACK1, ASPH, RPL28, TPI1, B2M, NAP1L1, RPL15, TPM4, ERO1A, RPL10A, EZR, VDAC1, DDIT4, RPL17-C18orf32
